Set: bretylium tosilate-3057
Species: Homo sapiens
Database: Enrichr library Old CMAP
Set type: genes differentially expressed after treatment with a drug or compound
Resource: http://www.broadinstitute.org/cmap/

Up-regulated or higher (100):
- ABI2 (abl interactor 2)
- ACTC1 (actin alpha cardiac muscle 1)
- AGFG1 (ArfGAP with FG repeats 1)
- ANGPTL2 (angiopoietin like 2)
- ANK2 (ankyrin 2)
- APC2 (APC regulator of Wnt signaling pathway 2)
- ART4 (ADP-ribosyltransferase 4 (inactive) (Dombrock blood group))
- ATP10A (ATPase phospholipid transporting 10A (putative))
- ATP9A (ATPase phospholipid transporting 9A)
- B3GAT1 (beta-1,3-glucuronyltransferase 1)
- BLZF1 (basic leucine zipper nuclear factor 1)
- CACNA1G (calcium voltage-gated channel subunit alpha1 G)
- CCDC70 (coiled-coil domain containing 70)
- CCDC87 (coiled-coil domain containing 87)
- CCZ1 (CCZ1 vacuolar protein trafficking and biogenesis associated)
- CD2 (CD2 molecule)
- CD59 (CD59 molecule (CD59 blood group))
- CLCA1 (chloride channel accessory 1)
- COL10A1 (collagen type X alpha 1 chain)
- CRB1 (crumbs cell polarity complex component 1)
- CST1 (cystatin SN)
- CTC1 (CST telomere replication complex component 1)
- CYP3A5 (cytochrome P450 family 3 subfamily A member 5)
- DAPK2 (death associated protein kinase 2)
- DCHS2 (dachsous cadherin-related 2)
- DDX3Y (DEAD-box helicase 3 Y-linked)
- DGCR5 (DiGeorge syndrome critical region gene 5)
- DGKE (diacylglycerol kinase epsilon)
- DGKQ (diacylglycerol kinase theta)
- EMC3 (ER membrane protein complex subunit 3)
- ENTPD5 (ectonucleoside triphosphate diphosphohydrolase 5)
- EPB41 (erythrocyte membrane protein band 4.1)
- EPHB3 (EPH receptor B3)
- FLJ11292
- FSD1 (fibronectin type III and SPRY domain containing 1)
- FUBP1 (far upstream element binding protein 1)
- GJA4 (gap junction protein alpha 4)
- GSPT1 (G1 to S phase transition 1)
- HDAC6 (histone deacetylase 6)
- HDAC7 (histone deacetylase 7)
- HSD3B2 (hydroxy-delta-5-steroid dehydrogenase, 3 beta- and steroid delta-isomerase 2)
- HTR1B (5-hydroxytryptamine receptor 1B)
- HTR5A (5-hydroxytryptamine receptor 5A)
- IGL (immunoglobulin lambda locus)
- ITGB8 (integrin subunit beta 8)
- KLHDC8A (kelch domain containing 8A)
- KLK7 (kallikrein related peptidase 7)
- KRT86 (keratin 86)
- LOC100288944
- MAN1A2 (mannosidase alpha class 1A member 2)
- MAP1A (microtubule associated protein 1A)
- MEAK7 (MTOR associated protein MEAK7)
- MPPE1 (metallophosphoesterase 1)
- MSTN (myostatin)
- MTA2 (metastasis associated 1 family member 2)
- MVD (mevalonate diphosphate decarboxylase)
- MYH14 (myosin heavy chain 14)
- MYO7A (myosin VIIA)
- NRP1 (neuropilin 1)
- NTM (neurotrimin)
- OLIG2 (oligodendrocyte transcription factor 2)
- OR2W1 (olfactory receptor family 2 subfamily W member 1)
- PDGFRA (platelet derived growth factor receptor alpha)
- PLCH1 (phospholipase C eta 1)
- PLIN2 (perilipin 2)
- PMCHL1 (pro-melanin concentrating hormone like 1 (pseudogene))
- PMEPA1 (prostate transmembrane protein, androgen induced 1)
- PMP2 (peripheral myelin protein 2)
- PRO2964
- PTGDR2 (prostaglandin D2 receptor 2)
- PTH1R (parathyroid hormone 1 receptor)
- PVT1 (Pvt1 oncogene)
- RAB3IL1 (RAB3A interacting protein like 1)
- RBBP9 (RB binding protein 9, serine hydrolase)
- RTP4 (receptor transporter protein 4)
- RUFY3 (RUN and FYVE domain containing 3)
- SCEL (sciellin)
- SEMA6A (semaphorin 6A)
- SERPINH1 (serpin family H member 1)
- SIX3 (SIX homeobox 3)
- SLC16A5 (solute carrier family 16 member 5)
- SLC24A1 (solute carrier family 24 member 1)
- SPACA1 (sperm acrosome associated 1)
- SPSB1 (splA/ryanodine receptor domain and SOCS box containing 1)
- SPTBN5 (spectrin beta, non-erythrocytic 5)
- SSX1 (SSX family member 1)
- ST8SIA3 (ST8 alpha-N-acetyl-neuraminide alpha-2,8-sialyltransferase 3)
- TCAF1 (TRPM8 channel associated factor 1)
- TCL6 (T cell leukemia/lymphoma 6)
- TGFB1I1 (transforming growth factor beta 1 induced transcript 1)
- TMEM63A (transmembrane protein 63A)
- TPMT (thiopurine S-methyltransferase)
- TRAF1 (TNF receptor associated factor 1)
- TSHZ2 (teashirt zinc finger homeobox 2)
- TTLL4 (tubulin tyrosine ligase like 4)
- TYMP (thymidine phosphorylase)
- UCP3 (uncoupling protein 3)
- ZNF177 (zinc finger protein 177)
- ZNF214 (zinc finger protein 214)
- ZNF440 (zinc finger protein 440)

Down-regulated or lower (100):
ABCC6 ADAP2 AGPAT3 APOBEC2 ARHGEF26 ASPN BTF3P11 C4BPA CBX4 CCDC186 CDKN2D CDY1 CLEC4E CLGN CLIP2 CPEB3 CXCR3 DENND4C DSC3 EDAR EEIG1 ELAVL3 ELMO3 FBXW4P1 FDXR
FGF6 FKBP9 FKBPL FLJ40330 FLT4 GABRA2 GATA4 GPC3 GTF2A1 H2AC13 H2AC14 HOXA10 HOXD10 IL3RA KCNK5 LENEP LOC100131298 LOC100289563 LOC57399 LOC730227 LRRC20 LTBP2 LY6G6C LYPLA2P1 MNS1
MRGBP MS4A4A MTHFSD NABP1 NNAT NUBP2 NUDT2 OR7E156P OR7E47P P2RY1 P2RY11 PCK1 PDE6B PEX26 PIGQ PLA2G1B POM121L2 PROCR PSG4 RAB33B RAB3D SH3BGR SIL1 SLC17A2 SLC25A22
SLC25A23 SLC6A20 SMR3A STATH TBKBP1 TBX19 TEDC2 THBS3 TMEM212 TNFSF9 TONSL TRPS1 TSC22D4 TTLL1 UNC13A USP53 VN1R1 WDR25 WDR62 ZBED1 ZNF354A ZNF442 ZNF484 ZNF506 ZNF768
